Gene set: GSE207514,GSE207515 2 V 3 ACETYLCYSTEINE HUMAN
Species: Homo sapiens
Database: Enrichr library RummaGEO DrugPerturbations 2025
Study: GSE207514, GSE207515
Set type: genes differentially expressed after treatment with a drug or compound
Resource: https://rummageo.com/

Up-regulated or higher (927):
ERV3-1 ZNF397 ITM2C TPT1 PHYH LARP6 ZFP2 LOC102724428 ABCD4 RAI2 TYRP1 EFCAB12 ZNF713 CRACD SEC14L2 SPAG8 SEPTIN3 MARVELD1 CPNE2 CFAP57 EBF4 P2RX2 ZNF395 MCF2L GGT5
TM9SF1 BRD8 ARSG DQX1 WDR19 YPEL5 HBP1 KBTBD3 SLC22A14 SLC43A3 MAP3K1 H3-3B GRN WIPI2 ZNF629 RALGDS GALC ZNF420 TBX3 SERPING1 NEK10 TBC1D9 KLHL24 SVOPL CPA4
ACD ZNF836 EPAS1 RBMS2 IER5 ATG13 EAF1 INPP5K MXD4 KIRREL1 SRGAP2 YPEL3 GPR158 SIK3 C14orf132 DTX3L IFT140 DCP1B DHRS2 ZNF667 SMAD7 RTN1 CYBRD1 PAQR8 ABCA1
FBXL20 FRMD8 UBXN10 SPEF2 YPEL1 PARP3 RRAGB JUN PATJ KCNE4 PLPBP DRC9 FAM47E-STBD1 ULBP1 JAK1 CNKSR3 LRRC3 SLPI SLU7 FGFR2 PGAP3 KANK2 ZNF852 ZNF7 CNOT8
CARMIL2 ESR1 IRS1 ADORA2A ZKSCAN8 SETDB1 SOCS2 LDLRAD3 KDM3A ZNF572 GJA3 HADHB SLC38A1 C6orf89 TRAF6 DDX17 GATAD1 POLR1D ANTXR1 CTF1 SYTL4 MAPT EIF2D OSBPL7 GARRE1
WASHC2C NCOA4 BBS12 TMEM59L ZBTB47 LPCAT1 CABP1 NBDY VTCN1 BDNF NHLRC4 FAM20C RILPL2 KDM7A RASL10B TRAPPC6A SPIN3 ZNF595 KLHL12 CFAP43 HNRNPA1 PLEKHB1 CD22 TIPARP GNPTG
PBXIP1 PLEKHD1 VAV3 TTC12 ZG16B RGS16 PLAGL2 MTARC2 PRCP SMARCE1 WDR27 RBL2 MXRA7 RASSF4 SRMS NOS1AP ADGRF1 C1QTNF3 OPTN FBXL2 FBXO4 YEATS2 SCAND3 SOCS3 GSAP
ZNF552 SPINK7 TRIM52 RPL22 BCL2L11 WDR45 ADAMTS13 USP27X RBM20 POGLUT1 GABARAPL1 NCK2 ACADSB CCL28 MORN3 ARSD PYGL FGD3 CLU KIAA0319L DNMBP CCDC28A TMEM254 PEDS1 ATP11A
RPL23 IFT70B TSPAN6 ZNF580 RETREG3 INSM1 MELTF ZSCAN26 IL6ST ERICH5 CNTNAP4 TCP11L2 ARNT2 ARHGEF6 CD44 GOLPH3L TNFSF10 MDH1B PPP1R21 ZNF587 OPLAH CERS1 LRIG1 TPRG1 TFF2
COL6A6 TNS1 RAB31 CENPV PCSK6 PTPN1 ACOXL RSPO3 TTC17 GUCY2C RABL2B PLAAT4 EPHA4 CDON ATP8A1 NBPF12 FAM219B FKBP10 ZBED1 CITED2 PTGES NFE2L3 PDPR ZFX PLEKHG4
FUCA1 RPL7 KIAA0753 DENND3 ATXN3 ZNFX1 DUSP12 TCEAL4 NFATC2 CADM1 ZNF587B ZNF445 PGGHG NEK9 CNPPD1 FYB2 TRAPPC2 NKG7 REPS2 ZNF343 ERBB3 BTG1 MYT1L BSDC1 CCL5
SNAP29 PHACTR1 LTA4H PRKN CSAD PLSCR4 LIPH KLHDC3 MATN2 SLC41A3 IQCK HLA-A ZNF33B KDSR F8 SUGCT ZSCAN4 ADORA2B CAMK1 KAZN GSTK1 AMOTL2 CAPN9 UPK2 CCNL2
C1GALT1C1 PGBD5 RAB5B NREP NICN1 NBR1 NPHP3 GPC3 CNNM3 IFITM2 HLA-DRA PAIP2 DGAT2 WBP1L ZCCHC7 C1orf226 KMT2E COX8C UBE2H DERA NDRG1 SAP30L ZNF319 PDK4 CHMP1B
ZNF396 SLC17A7 KRT23 MLC1 GPRC5A SNX29 YBEY SGK3 PTGDS SPATA20 TMEM45B RBM11 CDK5RAP3 SLC2A9 RSRP1 CSPP1 GGT7 EPHA8 TOB2 OLR1 STEAP4 EPC2 BLNK NIPSNAP2 RPL4
KRTAP1-3 PEX12 EIF4B JRK SFXN2 ADRA2A B3GNT4 GATA5 ISY1-RAB43 NPTXR EDN1 SIM2 KLF6 TMBIM6 TCEAL6 CT45A8 BCAS3 HRK ATP6V1G2 NBPF4 ATP8A2 ERAP1 CD36 PLEKHG4B SPATA17
KRT38 OSBPL9 BTG2 RFPL2 MAP1LC3B ST6GALNAC6 ZNF227 THEM4 PNRC1 KLHL35 DOCK1 SH3BP5L ABRAXAS1 IRF1 PLEKHS1 GLUL ZNF181 C6orf141 TMEM80 EFEMP1 SHC2 TSSK3 TTLL3 ZNF814 SLC24A3
CPNE7 C2CD4C S100A7A CCN5 ZNF691 ABTB1 PRL BCDIN3D LMNB2 THBS1 SCCPDH APOD TMC4 BPIFB1 FOS NPIPA9 MYCL CERK ZFP62 PPP1R16B RAB6C SNX10 GABARAPL2 SERPINA6 KCNK2
CHMP4C ARMC9 VWA5A HAUS1 ZDHHC22 PPIP5K1 ALDH5A1 MLLT6 SMPDL3A GLYAT EIF3L H6PD MEGF6 KLF13 CDYL2 LAMA4 PCDHGA7 HPN TMPRSS3 NKAIN1 NUTM2D PPIL6 GSTM2 PPARA TMEM44
CCDC146 ZNF490 CREBRF ARRDC3 PRDM1 PLIN5 COG8 ZNF578 GAS6 UGT2B4 VAMP2 STC1 CPA6 ZNF496 UGT2B11 H3C7 TRIM66 CD55 ABCC3 CCDC127 AZIN2 GNG13 ZNF551 TGIF2 COQ8A
CCDC191 GRIK1 PIK3C3 PRKAB2 PYGO2 HERPUD2 NTSR1 ASPNAT SUSD2 NRIP1 ZNF620 ZNF491 ARMCX6 EPB41L4A ZNF500 SCUBE2 WDR48 ZNF160 C2orf72 ZNF549 RMND1 FAT1 CALCOCO1 EYA3 CGNL1
CYB5D2 NPIPA2 RETREG1 MAP3K13 H2AC6 SVIL FSTL1 RIBC1 ALDH2 SLC5A8 PXK CRTAC1 MXI1 ZNF517 MIMS2 LZTFL1 CEACAM6 IQCN FOXK1 KLHL38 CTSA NAP1L1 TRMT5 HYI PRMT2
SCYL3 DIPK1B KRT15 ZNF573 ATF6B UBQLNL MKRN1 SYF2 RPL3 MS4A7 HGSNAT FAM114A2 C3 MYC NCMAP AGR3 LCAT N4BP2L1 ABCA4 DSCAM IRF6 DDX60 ING4 TXNDC16 BOD1
AQP3 HMG20A GSTM1 SORBS1 SELENOV ZNF175 WASF1 THBS3 TBCK FNTA INSR TRPV1 DMTN CYFIP2 MED20 MAML2 CACNG4 IST1 MAOA CDHR4 NAT8 FLT1 AK8 FGFBP3 FOXJ1
PNKD SPTLC2 ZNF696 SNX33 ZNF345 NR2C1 DHX40 P2RY10 TTC19 ABHD14B CAPN13 LAPTM4A STK36 EFNA1 NOP53 HEMK1 PTP4A3 TRIM8 RANBP3L CD72 SPATA7 ZNF557 MYOF EVC ZNF44
NPNT GARIN1A CES3 CRBN GRAMD4 HMGCS2 LDLRAD1 BCL2 AMIGO2 ZNF512 BMP8B SP8 TFDP2 MUSK TMEM242 TMEM25 FAM107B RTL6 CTPS2 ZNF862 PBLD HOXC13 HAND1 BDH2 BEX2
PIGC DEPP1 OSBPL1A KAT6B FLNB JADE3 BNIPL GTF2I PRKX CABLES1 MCEE ZNF528 SRP14 PLCD1 CFAP70 PIGZ SMARCC1 ENKUR C9orf43 TMEM59 ABLIM2 ELOVL2 BMF GFRA1 MGAT5B
GID4 SP100 ZNF619 MOAP1 TMEM38A ZNF875 ANO2 SLC9A8 OBSL1 SKAP1 LOXHD1 TMEM50B FOXP2 THNSL2 CTSF CDC42EP3 SELENOP CD59 ZNF431 PGR DHFR2 LRG1 MSRB3 CSF3R PCED1A
MMAB NEK11 MYLIP ZNF740 LGR4 KRTAP3-2 NAALADL2 ADHFE1 DNAI7 STC2 HLA-DMA PCDHA3 ZNF285 AIG1 GTF2IRD2B KLHL23 GRM4 KRTAP3-1 DNAI4 TSPOAP1 PABPC1 RGS6 IGFBP4 BHLHE40 RND3
BKGD NATD1 TMSB15C ZNF461 PHLDA1 DNM1 SYNGR1 OTUD5 EPHX2 VMA22 SPARC TMEM178B BAIAP3 DHRS1 STAT5A PXYLP1 BBOF1 NFKBIA CDIPT KIF12 TSC1 CACNA1D DCAF16 TGFB2 ELP2
RBBP8 B2M YPEL2 MORN1 RIMS2 USP54 LLGL1 LETMD1 VSIG10 MB CTDSP2 TIMP3 MTURN RBM43 TSC22D3 CEP95 SLC40A1 NEK5 KLHDC7A SLC4A3 FCMR PDK2 SIAE FAM228B RETREG2
KLK11 LTBP3 SAMD4A TMEM35B PINK1 AP2B1 CCN2 AMIGO1 CFHR3 CELF5 GATD1 NPY1R PKP4 APPL2 GRPR BBS1 PAGE4 THRB FBXO8 FA2H ZNF596 KIF26B HPS1 PLCE1 POTEM
BLK RNF146 ZNF426 TM2D1 ECM1 SLC5A12 GABRB3 PEX11A NELL1 FBXO32 GAA CEACAM16 NRCAM NAT14 SEMA3G MED13L PCMTD2 LURAP1L TUBA3C EIF2AK1 POT1 C22orf31 BTNL9 SUMF1 ERVV-1
ZBTB40 PARP9 CPAMD8 EAPP SPSB3 ASB13 CCDC174 RAMP1 MAGED2 VAX2 LRTM1 FAM78B PIGQ BCAM ZNF302 RBBP4 KLK10 TMEM230 ADGRL3 PCTP CIPC LRMDA RSPH1 KCNK15 C1QL1
IRS2 DNAH5 PSTPIP2 GPR176 CPLX1 TUB C1QTNF1 AMFR LHX6 GBP2 SSTR5 SCIN ABCA13 FBXW8 SINHCAF SLC16A4 HSP90B1 DNAAF11 GLYCTK ZNF554 RORC RAB37 PIK3IP1 ZNF333 BRINP1
BPNT1 ZMYND10 EFNB3 ART4 ADCY1 BEX4 KCNH1 SENP8 SUSD6 PRNP ZER1 MYB BRIP1 ZNF571 FAM161B ZNF586 AP3M2 BCAR3 ACTR1B DDX60L RDH16 IGFBP5 RFLNB LCA5L NUB1
ANKRD10 STOX1 CCR7 AFF2 LRRC27 POTEC DEPTOR DCAF12 NRIP3 PPM1M RUFY1 IFT52 CYP2B6 PCP4 EFHC1 CNOT4 CCDC30 KAT14 BARX2 SLC35E2B RTL10 CYP4V2 RPL15 CLSTN2 TANK
SLC22A4 BRD3 BRAF EZH1 CPQ CRIM1 RAB40B TSPYL4 RNF39 DCAF8 LRRC8C VPS39 ATXN7L3B MDGA1 HHAT EGFL6 GBP4 SEMA6C CRISPLD2 GPR107 MAN2C1 FOSL2 EEF1A1 SNX1 TP53INP1
KLHDC2 EIF3H

Down-regulated or lower (1253):
AARS1, AARSD1, ABCB6, ABCB7, ABCB8, ABCC10, ABCC2, ABCF3, ABHD10, ABHD11, ABHD12, ABHD16A, ABHD3, ABRACL, ACACA, ACER1, ACLY, ACO2, ACOT13, ACOT7, ACOX2, ACSL1, ACTG1, ACTR1A, ACTR3,
ADAM15, ADAMTS7, ADCK1, ADM2, ADPRH, ADRM1, AEN, AFG2B, AGFG2, AGMAT, AIFM1, AK1, AKR1C2, AKT1, ALAS1, ALDH1L2, ALDH4A1, ALG14, ALYREF, AMZ2, ANAPC10, ANAPC7, ANKRD22, ANKRD34A, ANKRD39,
ANKRD44, ANKRD52, ANKRD54, ANLN, ANO10, ANXA7, AP1B1, AP1M1, AP2M1, AP3S2, APEH, APLP1, APOO, APTX, ARCN1, ARF1, ARFGAP2, ARG2, ARHGAP27, ARHGAP31, ARHGEF3, ARHGEF39, ARMC6, ARPC1B, ARPC2,
ARPC5L, ARPIN-AP3S2, ASB1, ASB9, ASCC2, ASCL5, ASIC5, ASNS, ATAD3A, ATG3, ATG4A, ATIC, ATP1B3, ATP23, ATP5F1B, ATP5MC3, ATP5MF-PTCD1, ATP6V0D1, ATP6V1B2, ATP8B2, AURKA, B3GALNT1, B4GALNT1, B4GALT3, B4GALT4,
B4GALT7, BAHD1, BAIAP2L1, BAK1, BCL11B, BCL2L12, BCS1L, BEND3, BET1L, BHLHA15, BICDL1, BID, BIN1, BLOC1S3, BLVRB, BMS1, BOC, BOLA2-SMG1P6, BOP1, BORA, BPGM, BSCL2, BUB1, BUB1B, BUD23,
C2CD2, C2CD2L, C2CD4A, C3AR1, C3orf52, C4orf33, C5orf47, C5orf58, C6orf136, CACNA2D1, CALU, CARD10, CARS1, CBX1, CBX2, CC2D1B, CCAR2, CCDC22, CCDC51, CCDC85C, CCDC86, CCM2, CCNA2, CCNB1, CCND3,
CCNF, CCR6, CCT4, CCT5, CCT6A, CCT7, CCT8, CD82, CDC123, CDC20, CDC25A, CDC42SE1, CDCA2, CDCA5, CDCA8, CDH24, CDK5RAP1, CDKN2D, CDKN3, CDR2, CENPN, CENPW, CEP57L1, CFAP45, CFAP73,
CHAC1, CHAC2, CHAF1B, CHCHD3, CHCHD4, CHCHD6, CHFR, CHORDC1, CHRM2, CHST11, CHURC1-FNTB, CIAO3, CKAP2L, CKAP4, CKMT1A, CKMT1B, CLIC1, CLIC3, CLPB, CLTB, CLUH, CNDP2, CNN2, CNOT11, CNOT12,
COBLL1, COG4, COLGALT1, COMT, COPB2, COPS3, COPS4, COPS6, COQ2, COQ3, COQ6, COQ8B, CORO1B, CORO1C, CORO7-PAM16, COTL1, COX15, COX18, CPLANE2, CPT2, CRELD2, CRYBG2, CS, CSF2RA, CSRNP1,
CSTA, CTNNB1, CTNNBL1, CTPS1, CTSC, CTSV, CUTC, CXCR4, CYB561A3, DARS2, DAZAP1, DBF4, DBNL, DCAF15, DCLRE1C, DCPS, DCUN1D2, DDAH2, DDIT3, DDIT4, DDX19B, DDX23, DDX24, DDX39A, DDX55,
DDX56, DEDD, DEPDC1B, DESI2, DHCR7, DHODH, DHRS13, DHRS4L2, DHTKD1, DHX16, DHX30, DIAPH1, DIRAS3, DLGAP3, DLGAP5, DLST, DNAH14, DNAJA3, DNAJA4, DNAJB11, DNAJC11, DNPEP, DOCK11, DOLPP1, DPH6,
DPP3, DSN1, DTD1, DTNBP1, DUS1L, DUS2, DUS3L, DUSP13A, DUSP2, DUSP5, DYNC1I1, DYSF, E2F2, E2F3, EARS2, ECI2, EDC4, EDEM1, EEF2KMT, EFR3B, EGF, EHD1, EIF2B2, EIF2B3, EIF2B4,
EIF2S2, EIF3C, EIF4G1, EIF5AL1, ELAC2, ELMO2, ELOC, ELOF1, ELOVL1, EMC8, EMD, ENO1, EOLA2, EPHA1, EPHB3, EPN3, EPRS1, ERAL1, ERMP1, ERVV-2, ESD, ESPL1, ESR2, ESRP2, ESRRA,
ETFA, ETFB, ETFDH, EXOG, EXOSC1, EXOSC5, EXOSC7, EXOSC8, EXT2, EYA2, FA2H, FADD, FADS2, FAF1, FAH, FAM219A, FAM241B, FAM3A, FAM50A, FANCD2, FANCE, FANCG, FARSB, FASTKD4, FBL,
FBXO22, FBXO27, FBXO6, FERMT3, FERRY3, FGF21, FGFBP1, FGFR3, FGFR4, FHOD1, FICD, FIRRM, FKBP3, FKBP4, FKBPL, FLAD1, FLII, FLVCR2, FOXM1, FRRS1, FTH1, FUCA2, FUT4, FUT8, FXR2,
FYCO1, GABRA3, GALE, GALNS, GALNT14, GALNT15, GALNT18, GALNTL6, GAPDH, GARS1, GCDH, GCNT2, GDF11, GDF15, GFM2, GGH, GHITM, GLDC, GLE1, GLRX3, GMPPA, GMPPB, GMPS, GNB2, GNPDA1,
GOLT1A, GORASP2, GOT2, GPCPD1, GPD2, GPKOW, GPR135, GPR37, GPR39, GPR61, GPRC5C, GPRIN1, GPS1, GPSM2, GPT2, GPX3, GPX8, GRAMD1B, GRAMD2B, GRB10, GRHL1, GRHL3, GRK6, GSR, GSTCD,
GTF2E2, GTF3C1, GTF3C5, GTPBP3, GTPBP4, GYG1, H2AZ1, HARS1, HASPIN, HAUS8, HBS1L, HDGF, HDHD3, HDHD5, HDLBP, HECTD3, HEXIM1, HEXIM2, HGH1, HID1, HJURP, HMBS, HMCES, HMGA1, HMMR,
HMOX1, HNRNPC, HNRNPH1, HOOK2, HPS3, HRNR, HROB, HS3ST3B1, HSD17B10, HSD17B4, HSP90AA1, HSP90AB1, HSPA14, HSPA9, HSPD1, HSPH1, HTATIP2, HYAL2, HYCC1, HYKK, HYOU1, IARS1, IARS2, IDH1, IDH2,
IDH3B, IDH3G, IFRD1, IFRD2, IGFBP2, IGHMBP2, IKBKE, IKBKG, IL34, IL4R, IMMT, IMPDH1, ING1, INHBE, INSIG1, INTS13, INTS8, IPO13, IPO4, IPO9, IQCJ-SCHIP1, IRAK4, IRF3, ITGA6, ITPKC,
IVL, IWS1, JAZF1, JKAMP, JPH2, JPT1, KANK1, KARS1, KATNA1, KAZALD1, KCNK1, KCNQ4, KCTD1, KDM1B, KIF1C, KIF20A, KIF22, KIF23, KIF2C, KIF4A, KLF16, KLHL25, KLHL5, KMT5A, KNSTRN,
KPNA2, KREMEN2, KRT81, KRTAP11-1, KRTAP5-11, LAD1, LAMC1, LARGE2, LARS2, LAS1L, LDHA, LDHD, LDLR, LEMD2, LETM1, LGALS1, LGALSL, LHX4, LIG4, LIMK1, LIN28A, LIN28B, LIN7B, LINGO1, LIPG,
LMBR1L, LMNA, LMNB1, LOC102724560, LOC112694756, LONP1, LRIG3, LRP8, LRR1, LRRC59, LRRK2, LSM14B, LSM3, LTBR, LYPD3, LYPLA2, LYSMD2, MACROH2A2, MAFG, MAK16, MAP2K3, MAP3K15, MAP3K6, MAP3K9, MAPK11,
MAPK6, MAPK9, MAPKAP1, MARS1, MCCC1, MCM8, MCTS1, MCUB, MDGA2, MED12L, MED27, MED8, MELK, MEMO1, METAP1, METTL5, MFN2, MFSD2A, MID1IP1, MIS18A, MLXIPL, MMADHC, MMRN2, MMS19, MNAT1,
MOCOS, MOGS, MON1A, MORC4, MPHOSPH9, MPP2, MPP3, MPV17L2, MRGBP, MRM1, MRM3, MRPL18, MRPL30, MRPL35, MRPL37, MRPL38, MRPL46, MRPL47, MRPL9, MRPS18A, MRPS18B, MRPS5, MRPS7, MRPS9, MRS2,
MSANTD3, MST1R, MSTO1, MSX2, MTA2, MTFR1, MTFR2, MTHFD1L, MTMR12, MTO1, MTOR, MTRR, MTX1, MVD, MVK, MYDGF, MYO19, MYO1E, MYORG, MYRFL, NABP2, NACC1, NACC2, NAE1, NAGA,
NAGLU, NCAPD2, NCAPD3, NCAPG, NCAPH, NCEH1, NCLN, NDC80, NDUFAF4, NDUFB4, NDUFS1, NDUFS2, NECAB2, NECAB3, NECTIN1, NEIL3, NEK3, NELFB, NEMP1, NEURL4, NFS1, NGLY1, NIBAN1, NKAP, NKIRAS2,
NLN, NLRP1, NMT1, NMU, NOC2L, NOD2, NOL4, NOMO1, NOMO2, NOMO3, NOP9, NOTCH2NLB, NPLOC4, NQO1, NQO2, NRBP1, NRG4, NRN1, NSD2, NSDHL, NSF, NSFL1C, NSUN5, NT5DC2, NTAN1,
NTAQ1, NTMT1, NUDT18, NUDT5, NUF2, NUP155, NUP160, NUP205, NUP85, NUP88, NUP93, NVL, NXPE3, OAZ2, OGDH, OGFOD3, OIP5, OR10D3, OSBPL10, OSBPL6, OSTF1, P2RY2, P2RY6, P4HB, PA2G4,
PACC1, PALMD, PARP2, PBK, PCBP4, PCCB, PCDHB11, PCK2, PCMT1, PCYT2, PDAP1, PDCD10, PDHA1, PDHX, PDIA4, PDIA6, PDILT, PDXK, PDZD11, PDZD2, PEF1, PELO, PELP1, PFAS, PFDN4,
PFKFB2, PFKM, PFKP, PFN2, PGAM5, PGAP6, PGM1, PGP, PHF1, PHF19, PHGDH, PHKG2, PHLDA3, PHTF1, PICK1, PIGO, PIGU, PIMREG, PIP4K2C, PIP4P1, PIP4P2, PIR, PITRM1, PKD1L1, PKM,
PKP1, PKP3, PLA2G15, PLA2G4F, PLAA, PLBD1, PLCG1, PLCH1, PLCXD1, PLEKHA8, PLK1, PLK3, PLOD1, PLPP5, PLS3, PMPCA, PMVK, POC1A, POC5, POGLUT3, POLA2, POLDIP2, POLE2, POLGARF, POLR3B,
POMGNT1, POMP, POTEF, PPA1, PPA2, PPAN-P2RY11, PPARG, PPARGC1B, PPFIA3, PPIB, PPIC, PPID, PPM1F, PPP1R14B, PPP2R1A, PPP2R1B, PPP2R2A, PPP2R2C, PPP2R2D, PPP2R3C, PRC1, PRDX1, PREB, PRKCH, PRMT1,
PRNP, PROC, PROKR1, PRORP, PROSER1, PROSER2, PRPF3, PRPF6, PRPF8, PRR13, PRR15L, PRR23A, PRSS22, PSAT1, PSEN2, PSG11, PSMA1, PSMA3, PSMA4, PSMA5, PSMA7, PSMB1, PSMB2, PSMB4, PSMB5,
PSMB6, PSMB7, PSMC1, PSMC2, PSMC3, PSMC3IP, PSMC4, PSMC5, PSMC6, PSMD1, PSMD11, PSMD14, PSMD2, PSMD3, PSMD4, PSMD6, PSMD7, PSME2, PSPH, PSRC1, PTCD1, PTCD2, PTCD3, PTDSS1, PTGES2,
PTK6, PTPRA, PUF60, PUSL1, PWP2, PXMP4, QPCT, QSOX1, QSOX2, R3HDM1, RAB19, RAB1B, RAB35, RAB4B, RAB5C, RABEP2, RABIF, RABL3, RACGAP1, RAD23A, RAD51, RAD51C, RAD54L, RALB, RANGAP1,
RAPGEF3, RASGRF1, RASSF3, RBM14-RBM4, RBM23, RBPMS2, RDH11, RDH13, RELCH, RELL2, REPS1, REXO2, REXO5, RGS14, RGS3, RHNO1, RHOV, RIMKLA, RIMS3, RIOX1, RIT2, RMC1, RMDN3, RNASE3, RNASEH1,
RND2, RNF187, RNF24, RNF26, RNF31, RNF40, RNPEP, ROGDI, ROM1, RPE, RPN2, RPS6KA1, RPS6KA4, RPS6KB2, RPUSD4, RRM1, RSRC1, RTBDN, RTCA, RTCB, RTL8B, RTN4IP1, RTRAF, RUMY3, RUMY4,
RUSC1, S100P, SAAL1, SACK1G, SAE1, SAMM50, SAP30, SAPCD2, SARS1, SARS2, SCAF1, SCAMP3, SCD, SCFD2, SCGB1D1, SCYL1, SDC1, SDF2L1, SDHA, SDHB, SDSL, SEC11C, SEC13, SEC14L3, SEC23B,
SEC24C, SEC61A2, SEC61B, SEC61G, SECTM1, SEMA3C, SENP3, SEPHS1, SEPHS2, SESN2, SETD3, SF3B2, SF3B3, SFMBT2, SGO1, SH2D4A, SH3D19, SH3GL1, SH3RF1, SHC1, SHCBP1, SHMT1, SHMT2, SHPK, SIPA1,
SIPA1L2, SIRAL1, SKA1, SLC12A8, SLC12A9, SLC15A3, SLC16A9, SLC1A5, SLC25A10, SLC25A11, SLC25A12, SLC25A13, SLC25A15, SLC25A18, SLC25A20, SLC25A22, SLC25A28, SLC25A30, SLC25A35, SLC25A39, SLC25A5, SLC27A4, SLC2A6, SLC31A1, SLC35A4,
SLC35E4, SLC35F2, SLC35H1, SLC36A1, SLC37A1, SLC38A12, SLC38A6, SLC39A1, SLC39A3, SLC39A7, SLC3A2, SLC43A2, SLC48A1, SLC61A1, SLC7A11, SLC7A5, SLC7A8, SMAP2, SMARCD2, SMIM3, SNAPC5, SNCG, SNRPA, SNRPA1, SOAT2,
SPAG1, SPAG5, SPECC1, SPHK1, SPINDOC, SPNS3, SPOUT1, SPRTN, SPTB, SQLE, SRMS, SRP68, SRPRA, SS18L2, ST14, ST3GAL1, ST3GAL4, STAP2, STARD4, STIL, STIP1, STK40, STOML1, STRIP2, STRN4,
STT3A, STX2, STYK1, SUCLA2, SULT2B1, SUV39H1, SYNE3, SYNE4, SYNGR2, SYTL3, SZRD1, TAC4, TACC3, TAF5, TALDO1, TAMM41, TANGO2, TANK, TARS1, TARS2, TBC1D10B, TBC1D30, TBC1D7, TBCD, TBCE,
TCP1, TDG, TDP1, TEAD4, TESK1, TEX13C, TGFB3, THOC3, THOC5, TIAL1, TIMCC, TIMM17B, TIMM21, TIMM44, TJP3, TK1, TKT, TLE1, TM7SF3, TMED3, TMED9, TMEM109, TMEM126A, TMEM132A, TMEM138,
TMEM169, TMEM205, TMEM208, TMEM214, TMEM268, TMEM37, TMEM38B, TMEM40, TMEM63C, TMX2, TNFRSF12A, TNPO2, TOMM34, TOMM40, TOMM40L, TOX4, TPI1, TPK1, TPX2, TRA2A, TRAF3IP2, TRAP1, TRAPPC14, TRIB3, TRIM11,
TRIM16, TRIM3, TRIM5, TRIP10, TRIP13, TRMT11, TRPM2, TRPM4, TRPV3, TSEN15, TSLIG3A, TSPAN14, TSPAN17, TSPAN9, TSSC4, TTC13, TTC27, TTC7A, TTK, TTYH1, TUBA1B, TUBA1C, TUBA4A, TUBB, TUBB4B,
TUBG1, TUBGCP2, TUBGCP4, TUFM, TXNL4A, TYRO3, TYSND1, U2AF1, U2AF1L4, U2AF2, UAP1, UAP1L1, UBC, UBE2M, UBE2S, UBL4A, UCHL1, UFD1, UGP2, UNC13B, UNC45A, UNC5B, UNKL, UQCC6, UQCRC1,
UQCRFS1, USB1, USF1, USP18, USP32, USP39, USP5, USP7, VARS1, VARS2, VASP, VAV1, VCL, VCP, VDAC1, VDAC2, VDR, VEGFC, VENTX, VEPH1, VMO1, VPS18, VPS26B, VPS37B, VPS45,
VPS72, VRK2, VWA5B2, WARS1, WDFY2, WDR1, WDR41, WDR55, WDR62, WNT10B, WRAP53, WSB2, XAGE5, XPNPEP1, XPO7, XPOT, YARS1, YARS2, YBX1, ZCCHC24, ZDHHC23, ZDHHC5, ZFAND1, ZNF331, ZNF433,
ZNF695, ZNF774, ZYG11A
